Organism: Homo sapiens
Source: Harmonizome dataset NIBR DRUG-seq U2OS MoA Box Gene Expression Profiles
Set type: drug perturbation
Association: gene-drug perturbation associations by differential expression of gene following drug perturbation
Measurement: gene expression by RNA-seq

Increased expression (8):
- RPLP1 (ribosomal protein lateral stalk subunit P1)
- RPL7A (ribosomal protein L7a)
- CDC20 (cell division cycle 20)
- VIM (vimentin)
- DCXR (dicarbonyl and L-xylulose reductase)
- RPS27 (ribosomal protein S27)
- SPCS1 (signal peptidase complex subunit 1)
- EEF1D (eukaryotic translation elongation factor 1 delta)

Decreased expression (1):
- UBXN2A (UBX domain protein 2A)

Gene set: BD-58-PT20_10uM
Dose=10uM, Cdn1163, activator of ATP2A2 (SERCA2) targeting ATP2A2 (Novartis, 16016585)
Link: https://pubchem.ncbi.nlm.nih.gov/compound/16016585
